Set: AA-89-HG56_0.1uM
Species: Homo sapiens
Database: Harmonizome dataset NIBR DRUG-seq U2OS MoA Box Gene Expression Profiles
Description: Dose=0.1uM, Fluperlapine, Dopamine D2 Antagonists;5-HT2A Antagonists targeting DRD2, HTR2A (Novartis, 49381)
Link: https://pubchem.ncbi.nlm.nih.gov/compound/49381
Set type: drug perturbation
Association: gene-drug perturbation associations by differential expression of gene following drug perturbation
Measurement: gene expression by RNA-seq

Increased expression (57):
- GNG5 (G protein subunit gamma 5)
- TRMT112 (tRNA methyltransferase activator subunit 11-2)
- EIF3F (eukaryotic translation initiation factor 3 subunit F)
- MYL2 (myosin light chain 2)
- RPS15 (ribosomal protein S15)
- CDC20 (cell division cycle 20)
- NDUFA11 (NADH:ubiquinone oxidoreductase subunit A11)
- RPL37A (ribosomal protein L37a)
- ALDH7A1 (aldehyde dehydrogenase 7 family member A1)
- VIM (vimentin)
- S100A2 (S100 calcium binding protein A2)
- RPL18A (ribosomal protein L18a)
- THOC6 (THO complex subunit 6)
- COX6B1 (cytochrome c oxidase subunit 6B1)
- COX8A (cytochrome c oxidase subunit 8A)
- EIF5AL1 (eukaryotic translation initiation factor 5A like 1)
- KRT18 (keratin 18)
- NDUFB10 (NADH:ubiquinone oxidoreductase subunit B10)
- COX4I1 (cytochrome c oxidase subunit 4I1)
- CCNE1 (cyclin E1)
- PSMB3 (proteasome 20S subunit beta 3)
- MLF2 (myeloid leukemia factor 2)
- RPL18 (ribosomal protein L18)
- ATOX1 (antioxidant 1 copper chaperone)
- FAU (FAU ubiquitin like and ribosomal protein S30 fusion)
- BOP1 (BOP1 ribosomal biogenesis factor)
- SSNA1 (SS nuclear autoantigen 1)
- POLR2E (RNA polymerase II, I and III subunit E)
- GSTP1 (glutathione S-transferase pi 1)
- GLS2 (glutaminase 2)
- MRPS21 (mitochondrial ribosomal protein S21)
- KRT17 (keratin 17)
- PAFAH1B3 (platelet activating factor acetylhydrolase 1b catalytic subunit 3)
- NDUFA9 (NADH:ubiquinone oxidoreductase subunit A9)
- MTLN (mitoregulin)
- DNAJC8 (DnaJ heat shock protein family (Hsp40) member C8)
- CRYAB (crystallin alpha B)
- BCAR1 (BCAR1 scaffold protein, Cas family member)
- SNX8 (sorting nexin 8)
- CAPN15 (calpain 15)
- COXFA4L3 (cytochrome c oxidase associated subunit FA4L3)
- RPS9 (ribosomal protein S9)
- RPS18 (ribosomal protein S18)
- RPS7 (ribosomal protein S7)
- S100A6 (S100 calcium binding protein A6)
- GPC1 (glypican 1)
- HSD17B10 (hydroxysteroid 17-beta dehydrogenase 10)
- MVP (major vault protein)
- PPP4C (protein phosphatase 4 catalytic subunit)
- CUTA (cutA divalent cation tolerance homolog)
- RUVBL2 (RuvB like AAA ATPase 2)
- PKMYT1 (protein kinase, membrane associated tyrosine/threonine 1)
- TMEM205 (transmembrane protein 205)
- GABRG2 (gamma-aminobutyric acid type A receptor subunit gamma2)
- BCL7C (BAF chromatin remodeling complex subunit BCL7C)
- MFSD2B (MFSD2 lysolipid transporter B, sphingolipid)
- SSU72 (SSU72 homolog, RNA polymerase II CTD phosphatase)

Decreased expression (60):
- RRP12 (ribosomal RNA processing 12 homolog)
- SOD2 (superoxide dismutase 2)
- DHRS2 (dehydrogenase/reductase 2)
- DHX9 (DExH-box helicase 9)
- YBX3 (Y-box binding protein 3)
- ZDHHC2 (zDHHC palmitoyltransferase 2)
- CISD2 (CDGSH iron sulfur domain 2)
- ACTG1 (actin gamma 1)
- AZIN1 (antizyme inhibitor 1)
- DYNLT3 (dynein light chain Tctex-type 3)
- WSB2 (WD repeat and SOCS box containing 2)
- DCBLD1 (discoidin, CUB and LCCL domain containing 1)
- SRSF7 (serine and arginine rich splicing factor 7)
- RPS4X (ribosomal protein S4 X-linked)
- DYNLL1 (dynein light chain LC8-type 1)
- SPATS2L (spermatogenesis associated serine rich 2 like)
- TUBB6 (tubulin beta 6 class V)
- CD44 (CD44 molecule (IN blood group))
- SNRPC (small nuclear ribonucleoprotein polypeptide C)
- HNRNPAB (heterogeneous nuclear ribonucleoprotein A/B)
- POLGARF (POLG alternative reading frame)
- NUDT11 (nudix hydrolase 11)
- COX7A2 (cytochrome c oxidase subunit 7A2)
- TARDBP (TAR DNA binding protein)
- NME1-NME2 (NME1-NME2 readthrough)
- PTCD3 (pentatricopeptide repeat domain 3)
- SNX12 (sorting nexin 12)
- TTC38 (tetratricopeptide repeat domain 38)
- TAF13 (TATA-box binding protein associated factor 13)
- SLC35C1 (solute carrier family 35 member C1)
- WHR1 (winged helix repair factor 1)
- ASB8 (ankyrin repeat and SOCS box containing 8)
- STK38 (serine/threonine kinase 38)
- KTN1 (kinectin 1)
- ANAPC11 (anaphase promoting complex subunit 11)
- NCOA1 (nuclear receptor coactivator 1)
- COMMD1 (copper metabolism domain containing 1)
- BROX (BRO1 domain and CAAX motif containing)
- POP5 (POP5 ribonuclease P/MRP subunit)
- KCNH8 (potassium voltage-gated channel subfamily H member 8)
- TGIF1 (TGFB induced factor homeobox 1)
- WBP11 (WW domain binding protein 11)
- RPL12 (ribosomal protein L12)
- SOD1 (superoxide dismutase 1)
- CCNG2 (cyclin G2)
- SP100 (SP100 nuclear body protein)
- SRSF3 (serine and arginine rich splicing factor 3)
- TPD52L2 (TPD52 like 2)
- C1orf174 (chromosome 1 open reading frame 174)
- CD63 (CD63 molecule)
- WNT10A (Wnt family member 10A)
- CYCS (cytochrome c, somatic)
- ADI1 (acireductone dioxygenase 1)
- ANKIB1 (ankyrin repeat and IBR domain containing 1)
- RPL4 (ribosomal protein L4)
- ARL6IP1 (ARL6 interacting reticulophagy regulator 1)
- LAPTM4B (lysosomal protein transmembrane 4 beta)
- CALM2 (calmodulin 2)
- MRGBP (MRG domain binding protein)
- IFT57 (intraflagellar transport 57)
